# Genes Changed In Human Asymptomatic HD BA9 Vs Control GSE129473

Organism: Homo sapiens
Source: Enrichr library HDSigDB Human 2021
Set type: gene signatures collected for Huntington's disease research
Resource: https://www.hdinhd.org/

Genes (101):
ABRA, ADAMTS9, ANKRD29, ANKRD37, ARC, ARID5A, ATF3, BAG3, C5AR1, C5AR2, CALCA, CCL18, CCL3, CCL3L1, CCL3L3, CCL4, CCL4L1, CCL4L2, CEBPB, CSRNP1, CXCL10, DDIT3, DEPP1, DUSP2, DYRK3,
EGR2, EGR4, EIF4A3, FOSB, FPR1, GADD45B, GADD45G, GLA, GPRC5A, H2AC18, H2AC19, H2BC5, H3C13, H3C14, H3C15, H3C2, HSPA1B, HSPB1, HSPE1, IER2, IER3, IER5, IER5L, IFI30, IL1B,
IL1RN, IL4I1, JUN, JUNB, KIFC1, LDLR, LMLN, LMNA, LYPLA1, MAFF, MANF, MXD1, MYL6, MYO1G, NDUFAF8, NFIL3, NFKBID, NLRP4, NOS3, NPAS4, NR4A1, NR4A2, NXT1, OLR1, PECAM1,
PITX1, PLAUR, PLIN2, PNP, POLR1H, POLR3G, PPP1R15A, RGS16, RGS2, RNF122, SAT1, SERPINE1, SERPINH1, SERTAD1, SLC16A3, SRGN, STX11, TCIRG1, TENT5C, THBS1, TNFRSF12A, TNFRSF1B, TNFSF9, TRIB1, UBC,
ZC3H12A

Study: GSE129473
